# Expression Profiling Etoposide-Induced Senescent GSE99028 1

Organism: Homo sapiens
Source: Enrichr library RNAseq Automatic GEO Signatures Human
Set type: genes differentially expressed between conditions of a GEO RNA-seq study

Up-regulated or higher (250):
AADAC, AADACP1, ABLIM2, ABTB2, ABTB3, AC006116.27, AC027682.1, ACTBL2, ADCY8, AHR, AKR1B10, AL513122.2, ALDH3A2, ALKAL1, ANKRD1, ANKRD30BL, ANXA10, AREG, ARHGDIA, ARRDC4, ATG4A, ATP2B2, ATP8B4, AZGP1, BCAN,
BCL9L, BMP2, BMP6, BP-21264C1.1, BPGM, BTG2, C3, CARD6, CBLL1, CBLN2, CCDC169, CCK, CCND2, CD163L1, CDR1, CHRNA9, CHST2, CIDEB, CLIC2, CLIC5, COL10A1, COLEC10, CORO2B, CPEB4, CREG1,
CST1, CST4, CTSS, CXADR, CXCL5, CYFIP2, CYP19A1, CYP1A1, CYP26B1, CYP2S1, DACH2, DAQB-143M3.10, DGKI, DKK2, DNAH12, DNALI1, DNER, DOK6, DUSP4, DUSP6, DYSF, EGR2, ELOA, ENC1, ERC2,
EREG, ESM1, ETV1, FAM222B, FBRS, FCGR1BP, FER1L6, FGF2, FGF23, FILIP1, FOSL1, FSIP1, FYB1, GABRA2, GAP43, GAREM1, GCOM1, GDNF, GK, GOLGA6C, GOLGA8CP, GPX3, GRAP2, GSK3A, HAPLN1,
HCK, HEY1, HKDC1, HLA-DMB, HSD11B1, HSPA1B, HTR7, IDO1, IFRD1, IGF2, IGFN1, IL24, IL33R, INA, INO80B, INPP5D, KBTBD8, KCNJ15, KCTD12, KIF1A, KIF21A, KIF5C, KRT8P46, LEF1, LONRF3,
LPXN, LSMEM1, MAP6, MEF2D, METAP1, MID2, MLLT11, MMP1, MMP10, MMP12, MMP3, MTCO2P22, MTND1P23, MTRNR2L10, MTRNR2L13, MTRNR2L3, MTRNR2L5, MTRNR2L6, MUC13, MYH16, MYL9, MYOZ2, MYPN, NAP1L2, NDUFC2,
NEFL, NETO1, NOL4L, NRAP, NRXN1, NTNG1, NUDT4B, NUDT4P2, ODC1, OSGIN2, OSTN, PCDH19, PCLO, PCSK5, PDE2A, PGM2L1, PI3, PIK3AP1, PITPNC1, PLCH1, PLEK, PMEPA1, PNP, PPARGC1A, PPM1H,
PPP1R3A, PRDM1, PRKACA, PRRG3, PSME3, PTHLH, PTPRN, PTPRR, PZP2P, RAB27B, RAD23A, RGS4, RIMBP3C, RNF128, RNF152, RNF19B, ROS1, RP1-241P17.4, RP11-443P15.2, RP11-452N17.1, RP11-507K12.1, RP11-673C5.1, RP11-777B9.5, RRAD, RRM2B,
SAMD12, SAT1, SCG2, SEMA6D, SERPINB2, SERPINB8, SERPINE2, SHC4, SHH, SIK1, SKINT1L, SLC16A6, SLC22A4, SLC35F3, SLC46A3, SLC9A2, SMOC1, SORBS2, SP140, SPATA2, SPP1, STC1, STX3, SYT7, SYTL5,
SZRD1, TAF13, TAGLN3, TCHH, TEX101, TFEC, TFPI2, THBD, TIPARP, TLE5, TMEM132B, TNFSF8, TRIB1, TRIM39, TSPAN13, TSPYL2, TYRP1, UNC13A, UNC5D, USB1, USP36, VGF, ZBED2, ZFAND2A, ZPLD1

Down-regulated or lower (250):
AC002985.3, AC093616.4, AC104534.3, AC107982.4, ACTG2, ADAMTS2, ADCY3, ADGRA2, ADH1B, ADM, AL049829.1, ALDH1L2, AMOT, ANKRD33B, ANLN, ANO1, AP000295.9, ASNS, ASPM, ATP9A, AURKB, B3GALT2, BARD1, BIRC5, BLM,
BRCA2, BUB1, BUB1B, BZW1P2, C1R, CCN1, CCN2, CCN4, CCNB1, CCNB2, CD99, CDC20, CDC45, CDCA7, CEMIP, CENPE, CENPF, CH17-260O16.1, CHRM2, CIT, CKAP2L, CLDN11, CLEC3B, CLSPN, COL15A1,
COL18A1, COL5A1, COL5A3, COL6A3, CORIN, CPED1, CRISPLD2, CSDC2, CSPG4, CUTA, DCN, DEPDC1, DIAPH3, DIPK1A, DLGAP5, DOCK11, EBPL, EFEMP2, EIF3CL, EIF4A1P10, EIF4HP1, ELOVL2, EPB41L2, ERCC6L, ERHP1,
F10, FANCD2, FANCI, FBLN1, GALNT15, GAS2L3, GAS6, GBP1, GBP2, GGH, GPRC5B, GRIA4, GTSE1, GXYLT2, H1-3, H1-5, H2AC11, H2AC12, H2AC13, H2AC16, H2AC7, H2AC8, H2BC3, H2BC9, H2BP2,
H3C12, H3C8, H4C4, HACD4, HELLS, HHIP, HJURP, HMGB2, HMMR, HSPA2, IQGAP3, IRAG1, ITGA4, ITGB3BP, ITGBL1, KCTD3, KIF11, KIF14, KIF15, KIF20A, KIF20B, KIF22, KIF23, KIF2C, KIF4A,
KIFC1, KIT, KLF6, KNL1, KNTC1, KRT5, LBH, LMNB1, LMOD1, LOXL1, LOXL2, LOXL3, LPP, MAN1C1, MAPK9, MATN3, MCM10, MCM2, MCM5, MCM6, MCM7, MDK, MELK, MKI67, MOXD1,
MRGPRF, MTCL1, MTHFD1, MXRA8, MYBL2, MYH10, MYLK, MYOF, NCAPD2, NCAPG, NCAPG2, NCAPH, NDC80, NDUFC2-KCTD14, NEURL1B, NID2, NPM1P27, NTN4, NUF2, NUSAP1, OLFML3, OPN3, PBK, PCK2, PCLAF,
PCOLCE, PDGFRB, PHGDH, PIM1, PKDCC, PLK4, PLPP3, PMP22, PODN, POGLUT3, POLQ, PRC1, PRR11, PRR13P5, PRSS12, PTGER2, PTGIS, PTN, RACGAP1, RAD51AP1, RBL1, RBMS3, RECK, RP1-34B20.21, RP11-140L24.4,
RP11-262M14.2, RP11-290H9.2, RP11-475C16.1, RP11-566K11.2, RPL18AP3, RPL4P2, RRM2, RSU1P1, SCARA3, SEC63P1, SGO2, SHCBP1, SIX1, SKP2, SLC1A5, SLC2A1, SLFN11, SMC4, SNRPGP2, SOCS1, SPAG5, SPC24, SSPN, STARD5, STMN1,
SUN1, SYNE2, SYNE3, TACC3, TGFB1I1, TIPE1, TMPO, TNFSF4, TOP2A, TOX, TRHDE, TRIM59, TROAP, TSPAN2, TTK, TUBB2B, UBA7, UHRF1, VSIR, WARS1, WDR76, WNT2, ZFHX4, ZFP36L2, ZNF469

Study: GSE99028
